Organism: Homo sapiens
Source: Harmonizome dataset CM4AI KOLF21J CRISPRi Gene Perturbation Atlas
Set type: gene perturbation
Association: gene-gene perturbation associations by differential expression of gene A following perturbation of gene B
Measurement: gene expression by RNA-seq

Increased expression (234):
FGF21, UPB1, CASP4, WT1, MTTP, BMP8B, LRG1, ASPA, SFXN3, MFAP5, GPR20, OR2B6, HGD, SLC6A1, SLC6A2, CARD18, NPAP1, WDR87, LIPH, ADGRE3, KLRK1, HEATR9, CD160, MYOM3, GIMAP4,
GALR3, GYS2, MPP4, TNFSF9, PRR29, PRDM1, CFAP53, GRIFIN, FAM9B, TIE1, AVP, MPZ, ZNF792, PTGER2, GNAT3, SMIM5, CLEC5A, PLK5, GNRH2, OR5V1, CORO6, ADH6, RNASE9, SPATA31H1, PCDHGA9,
ZAR1, OPRM1, ALX4, TRPC7, SIM1, GOLGA6L10, FRG2C, TMPRSS7, IFIT1B, MT3, ELFN2, TEX53, CSP2, H4C15, CBY2, CABCOCO1, JAML, PLPP4, GK3, H1-6, IRAG2, PROC, ZNF441, TFEC, CKM,
C3orf80, CAPN14, ATP13A4, OR2A5, WEE2, LOX, PLEKHG7, LILRA5, C1QTNF9, PABPC1L2B, IMPG1, F5, GATA4, SLC22A1, PRDM6, IL16, ASIC4, GPR85, LRRC71, PLEK2, EGFLAM, ST8SIA4, FCN3, ARR3, CLRN1,
CYSLTR1, EMX2, GML, PKDREJ, CDH19, RANBP3L, EMP1, THTPA, KLHL1, GABRD, KRT17, LRRC36, CCDC152, FNDC8, ZNF132, AKR1B15, POF1B, SV2B, CGB2, TBXA2R, VAV1, CTSO, DAPL1, CSF1R, OPTC,
LAMB4, FKBP1C, ZNF835, ZNF831, CDH17, ITGB7, NUPR1, ACKR5, P2RY11, MS4A7, ISL2, TEKT5, CNGB3, P2RX3, IL9R, FNDC9, TMEM156, TICAM1, AREG, NUTM2D, NLRP1, SP100, POTEJ, CD8B, TRPM5,
DRICH1, SGMS2, CHRM1, PRG2, SUN3, ACADL, BOLL, TTC36, SLX1A, A1CF, TSSK1B, ITLN1, PITX2, C17orf78, AGBL4, SLC28A1, CLPSL1, SLC3A1, SMARCD3, SNRNP70, DVL2, SPPL2B, HCN3, IPMK, PCNX4,
IL15RA, PLEKHA7, NPLOC4, MTHFS, DAB1, PSD3, DYNLL2, NDUFB3, NT5E, PEBP4, TP53INP2, ACOT13, CEBPZOS, TGFB2, TSGA10IP, INPP4A, SPEG, SVEP1, CBX4, CCNYL1, KIF14, TMEM179, MAGEF1, FAM193B, TJAP1,
ZNF423, AIF1L, RPL37A, HEXD, TCL1B, GAL3ST3, RALBP1, ZNF578, ZCCHC2, MPV17L2, PCDHB9, DRC3, IKZF2, TRIM24, LMCD1, ERGIC1, FDX1, COQ4, KIF9, UBE2Q2, SPIN3, ZNF280B, NSMCE3, PPP1R42, NAIF1,
ZNF417, PTS, MLXIP, DNAAF5, THBS1, MZT2B, SLCO4C1, ABCF2, NAXE

Decreased expression (103):
- OAF (out at first homolog)
- SMTNL1 (smoothelin like 1)
- SMTNL2 (smoothelin like 2)
- RSPH1 (radial spoke head component 1)
- ZNF879 (zinc finger protein 879)
- CNDP1 (carnosine dipeptidase 1)
- IL23A (interleukin 23 subunit alpha)
- SPDEF (SAM pointed domain containing ETS transcription factor)
- MAFA (MAF bZIP transcription factor A)
- ALDH1A1 (aldehyde dehydrogenase 1 family member A1)
- ARGFX (arginine-fifty homeobox)
- KCNJ12 (potassium inwardly rectifying channel subfamily J member 12)
- ACTR3C (actin related protein 3C)
- OR6A2 (olfactory receptor family 6 subfamily A member 2)
- FAM229A (family with sequence similarity 229 member A)
- BST1 (bone marrow stromal cell antigen 1)
- SEMA3B (semaphorin 3B)
- TMIE (transmembrane inner ear)
- KBTBD12 (kelch repeat and BTB domain containing 12)
- ARHGEF33 (Rho guanine nucleotide exchange factor 33)
- ALG1L2 (ALG1 chitobiosyldiphosphodolichol beta-mannosyltransferase like 2)
- CCDC121 (coiled-coil domain containing 121)
- PRG4 (proteoglycan 4)
- CCDC60 (coiled-coil domain containing 60)
- LYNX1 (Ly6/neurotoxin 1)
- CSAG3 (CSAG family member 3)
- PCDH8 (protocadherin 8)
- AK8 (adenylate kinase 8)
- PRSS50 (serine protease 50)
- CAMK2A (calcium/calmodulin dependent protein kinase II alpha)
- ABTB1 (ankyrin repeat and BTB domain containing 1)
- EBF2 (EBF transcription factor 2)
- APOB (apolipoprotein B)
- SPEF2 (sperm flagellar and cilia associated 2)
- TMEM278 (transmembrane protein 278)
- OR3A2 (olfactory receptor family 3 subfamily A member 2)
- NSG2 (neuronal vesicle trafficking associated 2)
- KMT2C (lysine methyltransferase 2C)
- DIP2A (DIP2 acetate--CoA ligase A)
- HS3ST3A1 (heparan sulfate-glucosamine 3-sulfotransferase 3A1)
- NCBP2AS2 (NCBP2 antisense 2 (head to head))
- TAP1 (transporter 1, ATP binding cassette subfamily B member)
- NIPAL2 (NIPA like domain containing 2)
- KCNK17 (potassium two pore domain channel subfamily K member 17)
- POLR2J3 (RNA polymerase II subunit J3)
- EWSR1 (EWS RNA binding protein 1)
- SOAT1 (sterol O-acyltransferase 1)
- RAB24 (RAB24, member RAS oncogene family)
- ZNF217 (zinc finger protein 217)
- DENND1C (DENN domain containing 1C)
- CRYBG2 (crystallin beta-gamma domain containing 2)
- PSMA7 (proteasome 20S subunit alpha 7)
- SET (SET nuclear proto-oncogene)
- IMP3 (IMP U3 small nucleolar ribonucleoprotein 3)
- GGT1 (gamma-glutamyltransferase 1)
- TAMALIN (trafficking regulator and scaffold protein tamalin)
- TM9SF1 (transmembrane 9 superfamily member 1)
- WASL (WASP like actin nucleation promoting factor)
- NR1H2 (nuclear receptor subfamily 1 group H member 2)
- NKAIN1 (sodium/potassium transporting ATPase interacting 1)
- CNR1 (cannabinoid receptor 1)
- BMP1 (bone morphogenetic protein 1)
- FAM168B (family with sequence similarity 168 member B)
- PKIG (cAMP-dependent protein kinase inhibitor gamma)
- PLEKHA2 (pleckstrin homology domain containing A2)
- FAM24B (family with sequence similarity 24 member B)
- C9orf153 (chromosome 9 open reading frame 153)
- SLC25A39 (solute carrier family 25 member 39)
- SEC14L6 (SEC14 like lipid binding 6)
- CCDC30 (coiled-coil domain containing 30)
- EXOC6 (exocyst complex component 6)
- SLC11A1 (solute carrier family 11 member 1)
- SNAP25 (synaptosome associated protein 25)
- CDC73 (cell division cycle 73)
- ZNF470 (zinc finger protein 470)
- EPG5 (ectopic P-granules 5 autophagy tethering factor)
- ARHGAP8 (Rho GTPase activating protein 8)
- AKAP12 (A-kinase anchoring protein 12)
- DNAJC12 (DnaJ heat shock protein family (Hsp40) member C12)
- EIF5 (eukaryotic translation initiation factor 5)
- CACNG7 (calcium voltage-gated channel auxiliary subunit gamma 7)
- KRABD3 (KRAB domain containing 3)
- TNFRSF8 (TNF receptor superfamily member 8)
- SAP130 (Sin3A associated protein 130)
- DRG2 (developmentally regulated GTP binding protein 2)
- ATP6V0D1 (ATPase H+ transporting V0 subunit d1)
- SERPINB1 (serpin family B member 1)
- SH2B1 (SH2B adaptor protein 1)
- PLCB1 (phospholipase C beta 1)
- LCA5 (lebercilin LCA5)
- WDR6 (WD repeat domain 6)
- HCN4 (hyperpolarization activated cyclic nucleotide gated potassium channel 4)
- ZNF468 (zinc finger protein 468)
- TCFL5 (transcription factor like 5)
- B4GALT5 (beta-1,4-galactosyltransferase 5)
- TRIP12 (thyroid hormone receptor interactor 12)
- KIF17 (kinesin family member 17)
- GINS4 (GINS complex subunit 4)
- NPR1 (natriuretic peptide receptor 1)
- KRT19 (keratin 19)
- BBLN (bublin coiled coil protein)
- TENT4B (terminal nucleotidyltransferase 4B)
- EYA3 (EYA transcriptional coactivator and phosphatase 3)

Gene list: MEF2D
myocyte enhancer factor 2D. This gene is a member of the myocyte-specific enhancer factor 2 (MEF2) family of transcription factors. Members of this family are involved in control of muscle and neuronal cell differentiation and development, and are regulated by class II histone deacetylases. Fusions of the encoded protein with Deleted in Azoospermia-Associated Protein 1 (DAZAP1) due to a translocation have been found in an acute lymphoblastic leukemia cell line, suggesting a role in leukemogenesis. The encoded protein may also be involved in Parkinson disease and myotonic dystrophy. Alternative splicing results in multiple transcript variants. [provided by RefSeq, Oct 2012] (NCBI Entrez Gene Database, 4209)
